Organism: Homo sapiens
Source: Harmonizome dataset LINCS L1000 CMAP Chemical Perturbation Consensus Signatures
Set type: small molecule perturbation
Association: gene-small molecule associations by differential expression of gene following small molecule perturbation
Measurement: gene expression by L1000 assay

Increased expression (1):
SNAP25

Gene set: nitrofurantoin
An imidazolidine-2,4-dione that is hydantoin substituted at position 1 by a (5-nitro-2-furyl)methylene]amino group. An antibiotic that damages bacterial DNA. (Chemical Entities of Biological Interest Ontology, CHEBI_71415)
